Organism: Homo sapiens
Source: Harmonizome dataset LINCS L1000 CMAP Signatures of Differentially Expressed Genes for Small Molecules
Set type: small molecule perturbation
Association: gene-small molecule associations by differential expression of gene following small molecule perturbation
Measurement: gene expression by L1000 assay

Increased expression (59):
TMSB15A, MT1F, COLEC12, CPE, CCL20, LDHB, NPDC1, PSMB8, HLA-DQB1, PRNP, RCAN1, MAN2B1, CADM1, H1-2, WT1, MME, 1060P11.3, MEIS2, RAMP1, TRA2A, TCL1A, TCF4, PRAME, IER3, CCN1,
GADD45A, MT1G, COL3A1, CD74, HLA-DQA1, SCPEP1, PRSS21, IL7R, MMP9, HLA-DRA, INSM1, CCL5, PCK1, HLA-B, SCG5, HLA-DPB1, HLA-DPA1, IFITM1, LEF1, AREG, HLA-C, DUSP1, SERPINI1, AQP1, TSPAN4,
CSRP2, FBXO11, ID4, TTC3, FOLH1, MAOA, NR3C1, SDC2, SAT1

Decreased expression (10):
TLR4, TBL1X, CLU, NR2F2, MTERF3, CDCA4, UGDH, ADGRG2, MYOF, HSPA8

Set: BRD-K92571446_WZ-3105_MCF7_24_h_0.12_um
